CPC006 HCC515 24H-wortmannin-10.0
Homo sapiens, Enrichr library LINCS L1000 Chem Pert

Set type: genes differentially expressed after treatment with a drug or compound
Resource: https://clue.io/

Up-regulated or higher (38):
MIA2 ENSA AGFG2 DST GART PLPBP ADCYAP1 CFAP68 EI24 CEP68 PROS1 GBE1 CALD1 CLN3 DPM2 ANKRD12 RHPN1-AS1 WASHC3 FERMT2 BAZ2A GNG5 LSM14A POLD4 CD81 EMX1
ADAP1 CLU EP300 EIF3A ASCL1 PWP1 ALDH1L1 EDA DTL CFH ATP6V0A2 BNC2 ADCY9

Down-regulated or lower (41):
ABHD2, ACTB, ADAM5, AKT1, ALOX12, ALOX12B, AMH, ARL1, ARMC8, ASB1, ASNS, ATP6V1D, BCL6, CACNA1I, CD47, CDH18, CDKN1C, CDKN2D, CDV3, CENPA, CEP85, CES3, DBN1, DUSP3, EED,
EIF4EBP1, FOLH1, GFI1B, GGTLC2, GPX7, GUCY1A2, IL1B, NENF, PTPRC, SACK1E, STAT5B, TIMM17B, TRAM2, ZNF821, ZNF83, ZNF862
